Gene list: Cancer typesa tmim identify capacity, PMC4612416 (Table1)
Species: Homo sapiens
Database: Enrichr library Table Mining of CRISPR Studies
Study: PMC4612416
Set type: hits from tables of published CRISPR screens

Genes (13):
- PREX2 (phosphatidylinositol-3,4,5-trisphosphate dependent Rac exchange factor 2)
- KDM6A (lysine demethylase 6A)
- PIK3CA (phosphatidylinositol-4,5-bisphosphate 3-kinase catalytic subunit alpha)
- KMT2C (lysine methyltransferase 2C)
- TCF7L2 (transcription factor 7 like 2)
- SMAD4 (SMAD family member 4)
- APC (APC regulator of Wnt signaling pathway)
- RNF43 (ring finger protein 43)
- FBXW7 (F-box and WD repeat domain containing 7)
- CTNNB1 (catenin beta 1)
- TP53 (tumor protein p53)
- AMER1 (APC membrane recruitment protein 1)
- NRAS (NRAS proto-oncogene, GTPase)
